Gene set: Ovulatory Precipitates Lrh-1 Switching GSE119508 1
Species: Mus musculus
Database: Enrichr library RNAseq Automatic GEO Signatures Mouse
Study: GSE119508
Set type: genes differentially expressed between conditions of a GEO RNA-seq study

Up-regulated or higher (250):
A4galt, A730061H03Rik, Abhd10, Acacb, Acsm3, Actn2, Acvr1b, Adam1a, Adam23, Agt, Aldh8a1, Anapc15, Ankrd54, Anp32a, Por, Armc9, Arrdc2, Atg101, Atg2b, AU040320, BB114814, Bcar1, Bcl11a, Bcl2l2, Brms1,
Brwd3, Bud23, C1qc, Ca13, Cacna1c, Cavin2, Ccdc162, Ccrl2, Cd1d2, Cdk2ap1rt, Celf4, Cerkl, Clk1, Clmn, Cnot8, Col6a4, Coq10a, Cped1, Cpxm1, Ctif, Ctso, Ctss, Ctsz, Cul9, Cwc22,
Cyb561d2, Cyb5d2, Dapk1, Dcaf1, Ddit3, Ddx10, Dhx32, Dmap1, Dnai2, Dok3, Dpcd, Dtna, Dzip1, Egfr, Eid3, Emc10, Emp2, Entpd4, Faap100, Fam53a, Fanca, Fbln2, Fbp1, Fbxo22, Fbxo4,
Fgd3, Fhl1, Flcn, Flii, Flt4, Foxf2, Fstl3, Ftl2-ps, Fzd2, Gin1, Gm10118, GM10172, Gm10179, Gm10356, Gm11282, Gm11346, Gm12161, Gm12346, Gm12564, Gm12693, Gm13511, Gm14052, Gm15772, Gm16546, GM17305,
Gm20708, GM21961, Gm28035, Gm3033, Gm44060, Gm4613, Gm4735, Gm5466, Gm5578, Gm5837, Gm5913, Gm7785, Gm7803, Gm7862, Gm9531, Gm9800, Gm9826, Gmcl1, Gnb5, Gng13, Gpatch4, Gpr137, Gpr165, Gulo, Gzf1,
H2-Q6, H2-T23, Hacl1, Heatr5b, Hmgb1, Hscb, Hsd11b2, Ica1, Igsf9b, Inafm1, Inhbb, Inka2, Ints4, Ip6k1, Itgb4, Kcnd3, Kcnh1, Kcnma1, Keap1, Kidins220, Lmtk3, Lonrf1, Lrwd1, Ly6c2, Macir,
Macroh2a3, Map1s, Map3k9, Mcph1, Mfsd2a, Mgat3, Mipep, Mkks, Mon1a, Mrm3, Myl4, Nbas, Nhlrc1, Npm3-ps1, Nsun4, Nt5c2, Nudcd1, Pagr1b, Papss2, Parp10, Pdcd4, Pde1b, Pdgfa, Pdlim4, Pdzd4,
Pdzd7, Pgam1-ps2, Pgbd5, Pgls, Pierce2, Piezo1, Plxna3, Pms1, Pnma1, Pold1, Polr3b, Ppm1l, Ppp1r14c, Prim1, Prrt1, Ptk7, Ptpn13, Pxk, Pxmp2, R3hcc1l, Ralb, Rcbtb2, Rhob, Rhpn1, Rimklb,
Rnasel, Rnf19b, Rpl10-ps1, Rps16-ps2, Rrp12, Rsad1, Sh3bp1, Sin3b, Slc22a5, Slc36a1, Slc38a12, Slc45a1, Slit1, Spata31f3, Spg7, Spmip11, Stim2, Stk3, Stt3b, Taf1, Tagap, Tapbp, Tbl3, Tesc, Tmem132a,
Tmem17, Tmem236, Traf3, Trim12c, Trim41, Trpc7, Trub2, Ttll3, Uba52rt, Unc5b, Virma, Vit, Wars1, Wasf3, Wfikkn1, Yipf3, Zbtb5, Zfand1, Zfp143, Zfp277, Zfp316, Zfp326, Zfp523, Zfp692, Zfp771

Down-regulated or lower (250):
2210408I21Rik, 2510009E07Rik, 4932416K20Rik, 5830417I10Rik, 9130213A22Rik, Abhd5, AC152063.15, Acer2, Actr3, Adam12, Adcy9, Adgrv1, Agpat2, Ap4e1, Apcdd1, Arhgef5, Armc8, Atp1b2, Atp2a3, Atp5pb-ps, Atp6v1b2, Atxn7l3b, Babam2, C8g, C9orf72,
Cacfd1, Cacng4, Cast, Cd247, Cdc40, Cdc42bpa, Cenpc1, Chd1, Chst15, Clec18a, Cnot4, Cobll1, Cpap, Cpsf4l, Cracd, Crb1-ps, Csdc2, Csf2rb2, Csrnp3, D430041D05Rik, Dab2, Dcaf12, Dcbld2, Dmbt1, Doc2b,
Dynlt1b, Elk4, Entpd7, Epb41l3, Epha4, Epm2aip1, Esf1, Esrrg, Etfb, Exoc5, Fam174b, Fam20b, Fbxo33, Fcf1, Fmn1, G530012D18Rik, Gabra2, Gemin4, Glo1-ps, GM10040, Gm10220, Gm12226, Gm14586, Gm14741, Gm15583,
GM15662, Gm16318, Gm17131, Gm17132, Gm20517, Gm21698, GM21897, Gm43540, Gm43596, Gm5526, Gm5763, Gm6092, Gm6421, Gm6525, Gm8258, Gm8738, Gm9057, Gm9892, Gorasp2, Gpnmb, Gsk3a, Gsta4, H2-T24, H4c16, Hacd4,
Hhip, Hibch, Hif1a, Hsp90aa1, Ifi203, Ifnar1, Il27, Ints10, Itfg2, Jam2, Jmjd1c, Jmy, Josd2, Kash5, Kcnj5, Kdm4dl, Klhl14, Kmt5c, Lca5l, Lins1, Lix1l, Luc7l3, Mapre1, Marchf10, Mdfic,
Med14, Mfsd6, Mlh1, Mospd3, Mrps2, mt-Co2, mt-Nd2, mt-Nd4l, mt-Nd5, Myd88, Mynn, Nbeal1, Ncoa4-ps, Ndrg3, Nek2, Nemf, Npcd, Nr2e1, Ntng2, Nucks1, Nudt11, Nxf2, Or52a24, Pappa, Patl1,
Pcdhga10, Pdgfb, Pex3, Pgk1-rs7, Phex, Pikfyve, Pitrm1, Plp1, Plppr2, Pogk, Ppp1r16b, Ppt1, Prelp, Ptbp3, Ptdss1, Ptp4a2, R3hdm4, Rab5b, Rel, Rhno1, Rhox8, Rnf139, Rnf168, RP23-457I3.2, Rp9,
Rph3a, Rpl19-ps11, Rpl21-ps8, Rpl31-ps8, Rpl9-ps7, Rps26-ps1, Rsad2, Rsl24d1, Rtl5, Runx2, Samd8, Scin, Sec22c, Sema3c, Sema6a, Sema6d, Septin7, Serpinb9b, Sertad4, Sh3pxd2b, Shroom4, Slc10a4-ps, Slc1a3, Slc20a1, Slc25a36,
Slc2a2, Slc35d1, Slc9a7, Slf2, Slfn14, Slfn3, Slfn9, Spry2, Add1, Ssb, St8sia2, St8sia4, Stau2, Stra8, Sugt1, Sypl1, Tax1bp3, Tenm1, Tfap2a, Tgm1, Tlk2, Tmem123, Tmem126a, Tmem138, Tmem171,
Tmem40, Tnnc1, Top1, Topors, Tox2, Traf3ip3, Trim39, Trip13, Trp53rka, Tspyl3, Tubgcp2, Uckl1, Ulk3, Vcan, Vps37a, Wdr37, Xkrx, Zfp105, Zfp113, Zfp26, Zfp334, Zfp654, Zfx, Zrsr2, Zswim9
